Organism: Homo sapiens
Source: Enrichr library LINCS L1000 Chem Pert
Set type: genes differentially expressed after treatment with a drug or compound
Resource: https://clue.io/

Up-regulated or higher (27):
SMNDC1, TXNRD1, PROS1, CBLL1, NOC2L, AMDHD2, BNC2, CTTN, BHLHE40, FBXO9, PGGT1B, PTK2B, RPAP1, CCL5, TDRD3, CCR9, SYNGR3, OGFRL1, KLHL9, APBB2, ITGA2, LOC100170939, AKR1C3, IGHMBP2, KCND3,
METTL4, ADH5

Down-regulated or lower (19):
ARID1A ATG12 ATP6V0A1 BABAM2 BCAT1 CCHCR1 CD7 CMA1 DEPDC1 DHRS12 DNAJA2 DSN1 GABBR1 GPAA1 PAK4 PKIG TUBB6 WIPF2 ZSCAN2

Set: CPC006 MCF7 24H-rlm-2-12-10.0
